Gene list: BD-06-VI74_10uM
Species: Homo sapiens
Database: Harmonizome dataset NIBR DRUG-seq U2OS MoA Box Gene Expression Profiles
Description: Dose=10uM, Bezafibrate, PPARgamma Agonists;PPARalpha Agonists;11-beta-Hydroxysteroid Dehydrogenase Type 1 (11beta-HSD1) Inhibitors;PPARdelta Agonists;HSD11B1 Expression Inhibitors targeting HSD11B1, PPARA, PPARD, PPARG (Novartis, 39042)
Link: https://pubchem.ncbi.nlm.nih.gov/compound/39042
Set type: drug perturbation
Association: gene-drug perturbation associations by differential expression of gene following drug perturbation
Measurement: gene expression by RNA-seq

Decreased expression (1):
- CLPTM1L (CLPTM1 like)
